# PCYOX1

Organism: Homo sapiens
Source: Harmonizome dataset CM4AI KOLF21J CRISPRi Gene Perturbation Atlas
Set type: gene perturbation
Association: gene-gene perturbation associations by differential expression of gene A following perturbation of gene B
Measurement: gene expression by RNA-seq

prenylcysteine oxidase 1. Prenylcysteine is released during the degradation of prenylated proteins. PCYOX1 catalyzes the degradation of prenylcysteine to yield free cysteines and a hydrophobic isoprenoid product (Tschantz et al., 1999 [PubMed 10585463]).[supplied by OMIM, Mar 2008] (NCBI Entrez Gene Database, 51449)

Increased expression (227):
SLCO1B3, C8orf48, SH2D6, FAM90A1, DMRTC1B, TAL2, TAL1, HCRTR2, REN, TRIM77, GLYAT, SLC35G4, TNFRSF6B, CFHR3, OR5P2, HLX, ALB, ZSCAN5B, MS4A4A, SCN2B, SPINK4, NANOS2, RFPL3, MS4A15, ATOH8,
ACOT12, CPLX1, SP9, C2orf78, KCNU1, CHRNA10, FAM9B, BOLA2, BFSP2, NAA11, MUC22, MS4A18, MROH2B, SPP2, RLN3, PRSS36, GMNC, PNOC, C1GALT1C1L, LRRC61, BTBD16, LOC124901872, TYROBP, PNLIPRP1, TRPC7,
HTRA4, ELOVL3, FRG2C, TAF9B, APOBEC3A, CYP2C9, ST6GALNAC2, ZAR1, SQOR, TMEM276-ZFTRAF1, OR56B2, PNMA6F, PPIAL4H, LY6S-AS1, MINDY4B, CIBAR2, H2BW1, SPATA46, OR1C1, GC, OR2AT4, PSAPL1, OR8D4, POLR2J2, IFIT2,
PTPRH, KLF17, DPF3, RAET1E, BHLHA9, TPTE, OR2L2, ARL14EPL, NDP, LRRN4CL, ASIC4, TARM1, PLB1, GSC, ARMS2, PRR18, SLC22A16, MAB21L2, C8orf89, SFRP5, PCDHGB2, VAX2, APOF, PMP2, HS3ST6,
RORC, SAMD7, SULT1E1, TG, NR5A1, CALML5, GPR61, ERP27, ABCA10, P2RX3, CYP26B1, TEKT5, IL36R, TRIM50, ERICH6B, LCN8, ENTPD8, PCDHGA4, CRYBB2, PRSS1, ARR3, CERKL, NUPR1, C18orf63, SLC13A2,
EVPLL, MUC13, CCL15, PENK, DAPL1, LAMB4, TRPM5, CD80, PIK3R6, GRM6, TTC22, SLC36A3, KRTAP8-1, ZNF835, ANKRD66, OR4M2, HOXD11, ZNF831, RHOJ, OR52N4, EBI3, MMP10, NKX6-3, LHX5, CLCA1,
PAGE2B, ACTR3C, RERGL, PSG8, LHX2, SERTM1, TSEN15, SECISBP2L, FBXO40, CMPK2, PSD2, AMBP, PTGS1, GPRC5A, SLA, EFCC1, LURAP1L, HAT1, HAPLN4, EIF3F, HADHA, CYP27A1, HENMT1, UNC5B, BCL10,
DNAJA3, SNRPA1, UBXN8, MARK3, EDEM3, NSD3, SETD7, RPL41, HMGN1, TNFAIP8, GRIK1, HDAC3, ABRAXAS1, PCNX2, HBP1, DYRK3, CBLC, TRAP1, CCDC125, RPL36, KCNE2, GLCCI1, ADAM20, FZD1, FIGNL2,
BRF2, LIG1, CRX, CLIC1, IL7, H4C6, ZNF674, CUL1, ZSWIM1, KRT19, SLC44A1, SSR1, CDK9, UBE2K, TM9SF2, PWWP2A, POLQ, CUL4A, PRDX3, RUSF1, CFAP73, WDR59, GCNT2, UBR7, CAPN14,
GCKR, MGST1

Decreased expression (101):
MMP3, LDHD, TMPRSS11E, PRR22, IL18R1, NWD2, PRSS21, OR6B1, ZMYND15, KLRF1, PRR15L, ANKRD33, TRPC5OS, CRYGB, PDE7B, ARHGAP36, ENPP6, NRN1, SHCBP1L, IZUMO1, PCDHA3, TEX101, CD48, IZUMO3, CACNG2,
ISL1, IDI2, EDN3, CFAP47, MEIOSIN, C22orf42, DNAAF6, ELF4, BCO1, VCX3B, GRIN1, STAB1, BTG4, TSNAXIP1, DCAF12L1, LRRC75B, CRACDL, SHISAL1, CREB3, LEF1, OR2A42, CCDC124, TGFA, REPIN1, NDN,
ARL4D, ARMC3, TWSG1, FARSA, C9orf43, RGPD6, HECTD2, DYNC2H1, ACSM3, ALG11, CLDN11, TVP23A, GBA1, HAUS1, UBE2F, MMP24OS, ARF5, TARS1, RSPO2, KLK8, SPIN2A, PLCXD1, FBXL15, RRN3, SMARCC2,
THAP8, PLEKHO1, TNFRSF11B, JOSD1, CD177, IRF7, CDK11A, CCDC24, TMEM225B, PCDHGA7, OR56A3, AASDHPPT, PCDHB12, VPS13D, TOMM5, TMPO, SIRT1, THOC2, TLE5, CACNB2, IPO8, GPCPD1, KHDRBS1, FKBP15, RPAP2,
AR
